# Microglial Sensome Genes Changed In Old Vs Young Microglia PMID24162652

Organism: Mus musculus
Source: Enrichr library HDSigDB Mouse 2021
Set type: gene signatures collected for Huntington's disease research
Resource: https://www.hdinhd.org/

Genes (38):
Adgre1, Adora3, C3ar1, C5ar1, Ccr5, Ccrl2, Cd22, Cd52, Cd53, Cd74, Cd79b, Cd86, Clec7a, Cmtm7, Cxcl16, Cysltr1, Ecscr, Fcrl1, Gpr160, Gpr183, Gpr34, Ifngr1, Ltf, Mymk, P2ry12,
P2ry13, Pilrb2, Ptafr, Slc16a3, Slc2a5, Slco2b1, Sting1, Tlr2, Tlr6, Tmem37, Tnfrsf17, Trem2, Tyrobp

Study: PMID:24162652
